ERBB2_knockdown_231_GSE8373
Homo sapiens, Enrichr library Kinase Perturbations from GEO

Study: GSE8373
Set type: genes differentially expressed after knockdown, knockout, mutation or overexpression of the named gene
Resource: http://www.ncbi.nlm.nih.gov/geo/

Up-regulated or higher (300):
ACACA, ACAD11, ACRV1, ACSS1, ADAMTSL5, AHI1, ALAD, ALB, ALOXE3, ANAPC10, ANAPC4, ANXA11, AP3D1, APLP2, ARFRP1, ARHGAP15, ARHGEF9, ARL4C, ARRDC5, ASAH1, ASPM, ASTE1, ATP6V0B, AZGP1, B3GAT1,
BARHL1, BCL2L11, BCL7B, BFSP2, BOK, BRPF1, C11orf65, C15orf61, C19orf12, C1orf159, C8orf74, CACNB2, CCDC134, CCDC43, CD2, CD27, CDC42BPG, CDC5L, CDK10, CDK5RAP2, CDK6, CHD6, CKLF, CKS2, CLDN10,
CLEC11A, CLPP, CNP, COMMD3, COX10, CP, CPNE5, CSHL1, CTNNA1, CTNNBIP1, CTSA, CYP27A1, CYTL1, DENND3, DEPDC5, DHRS13, DLG3, DMRTC2, DNAAF11, DPM3, ECPAS, EDAR, EDC3, EEF1A2, EFS,
EHD3, EHD4, EIF2B2, ELF2, ENTPD5, ERLIN1, ESRRB, ETFB, EXOC6, EXOSC2, EXT2, EYA2, F12, FAM234A, FBXL15, FBXO39, FTH1, FTSJ3, FZD4, GARNL3, GFRA4, GFUS, GGA3, GGN, GJB3,
GNG8, GPAA1, GPC6, GSC, H2BC17, HDAC9, HEATR5B, HERC3, HHIP, HIC2, HNF4G, HOXD4, ID2, IDH3B, IGFBP6, ILRUN, IRGC, ITFG1, KCNIP2, KCTD15, KLHL10, KRI1, LACTB, LAP3, LDAH,
LDHC, LENG8, LENG9, LIMCH1, LIN7A, LOXL1, LRCH1, LRRC14, LRRC36, LSM4, LY75, LZIC, MAEL, MAN1B1, MAP2K4, MAP3K8, MAPK3, MAPK8IP1, MAT2A, ME3, MEIOC, MEPCE, MGST3, MKX, MMAB,
MRPL36, MRPL53, MSH2, MSH6, MTCH1, MTHFSD, MTMR12, MTMR6, MYH14, MYL3, NAA80, NDUFB2, NFKB2, NHEJ1, NKG7, NOTUM, NR1H4, NR2E1, NUDT19, NUTF2, ODAD4, OTOF, PAFAH2, PARP1, PCBD2,
PCYT1B, PDLIM4, PELI2, PFAS, PI4K2A, PIK3C2A, PILRB, PIP4K2C, PITPNA, PLEKHA4, PLEKHA5, PLXNB3, POLD1, POLD2, POLD4, POLL, PPM1H, PPP1R1A, PPP1R1B, PPP1R2, PRKRA, PRM3, PRMT1, PRPF19, PRSS8,
PSMC5, PSMG1, PTDSS2, PTPN4, PTPRU, PURG, QPCTL, RAB10, RAB12, RAB3D, RASGRP2, RB1, RBBP4, RBKS, RCL1, RHOB, ROBO4, RPAP3, RPH3A, RUFY3, RXRA, SCARB1, SEC23IP, SHKBP1, SLC18A2,
SLC26A1, SLC35A4, SLC38A1, SLC39A4, SLC5A11, SLC7A1, SMARCE1, SNX1, SPG7, SRA1, SRP68, SSB, ST3GAL3, STAG3, STAR, STARD7, STK10, STUM, SUGT1, SUPT7L, SYPL1, TACSTD2, TAF4B, TAF9, TBC1D15,
TBC1D23, TBXAS1, TCEA3, TEAD1, TEX2, TEX55, TGFBI, THOP1, TIGAR, TMEM120A, TMEM128, TMEM192, TMEM270, TMPRSS6, TNFRSF11A, TRAF3IP3, TRAFD1, TREH, TRIM41, TRIM42, TROAP, TRPM2, TSPYL5, TTC7A, TTLL10,
TUBGCP3, TXNDC5, TYRO3, UBE2O, UBQLN3, UROC1, VWA3A, WAPL, WBP11, WDR54, WDR74, WDR82, WEE1, WIZ, WTAP, XYLT1, YOD1, ZBTB32, ZBTB7B, ZDHHC8, ZFYVE1, ZFYVE27, ZNF644, ZRANB3, ZSCAN12

Down-regulated or lower (300):
MAIP1, SETD4, GABRA5, EFCAB3, RGS19, RCE1, DNAAF19, VASN, AIRE, LOC728637, HDAC5, CCT6B, CDK2, SF3B3, CRK, ERP27, FHIT, DDX19B, RBM43, RFC4, DUSP11, CIMAP1C, CZIB, SENP3, TRAPPC2L,
IL3RA, MARCHF2, RBL1, GNG4, PRDM16, SLC25A25, PAPPA, IGHMBP2, PLA2G4B, RASL10A, EIF3G, GABRB1, GPX5, BCL2L1, MED27, KCMF1, DENND2A, PSD, AMFR, ALDH7A1, PCSK7, TINF2, EBF3, IL13RA1, NKX2-6,
UXT, DUSP13B, ZC3H12B, NFE2, LARP6, RHEB, P2RX4, SVOP, CASP2, CMTM2, KIF2C, FGF14, ECT2, C2CD3, BIN3, ARL13B, LRP2, SASH1, SAXO5, TKT, AKR1E2, CBFA2T3, NCK1, WDR7, SNX25,
FGF1, RAB22A, EHD1, SPON1, SCG5, PGM2, SLC6A6, TOP3B, GRAP, ACBD3, FYN, CPXM1, LCN2, TBL2, TMPRSS4, CCDC9B, ALG3, PGM2L1, CTRC, IL12B, FGF9, WASHC5, KIF21A, RNF133, CHST1,
TMED1, MRPL16, TWIST1, FBXO6, RIOK1, ACSBG2, B4GALT6, CA14, C18orf32, BRD10, ADAM30, IL6, KREMEN1, IRAK1, SPEM2, ADAM33, GADD45A, CNTN1, CCL4, SST, TOR1AIP1, NFIC, MAPKAPK2, MBD3L1, COCH,
VKORC1, CDC37L1, DEGS2, HOMEZ, LRP10, HIPK4, GNAZ, PHACTR1, FOXD1, SLC6A13, UGT1A6, SNAI3, MMP3, LIG1, NOS2, ZNF277, FADS3, NOAZFP, METTL3, TBC1D8, GRB14, RASGRP3, GNAI1, LRIG1, CHMP7,
PARD3, ADHFE1, TXNDC12, DHRS7B, KNDC1, KDR, TK2, TOLLIP, DLK1, COX6A1, SORBS3, LYRM7, HMG20B, BMPR1B, NPB, GTPBP10, RGS14, OCIAD2, REX1BD, CD8A, LTBR, CROCC, SMARCC2, PRKAB2, LARP7,
NUDT18, SYTL2, HOXD9, AQP7, TGM2, ARFGEF2, CDC42EP2, IKZF1, TEX101, ATP6V1G2, UBE2F, BRD1, LONP1, LOXL2, UPF2, MRPS7, SS18, NCAPH2, FAS, C17orf75, NIT2, PKP4, KRABD3, IL2, STX6,
ASPRV1, SLC45A4, TSPAN2, TMC7, SARDH, ZNF592, ARNT2, CECR2, MLYCD, TIMP1, TNFAIP8, HDHD2, SHMT1, SAE1, MRAS, CFAP68, SLC12A4, TAF8, SAA2-SAA4, MFSD11, CMTM7, SPZ1, PLVAP, SGF29, CSPG5,
THOC7, ASB17, SH2D6, GIMAP4, IER5L, CFAP184, ADGRA3, SHQ1, ZFTA, PRKCZ, ACACB, IRF8, RNMT, SIRT4, DNPEP, SLC27A5, ARID5B, PSPC1, ALDH1L1, ATXN2L, CCNA1, MYOM2, RPL37A, PTGES3, PHYHIPL,
FOXRED1, PYGO2, SEPTIN14, BCAT1, MFN2, HTR7, WFDC2, TTYH2, ATP6V0A1, DUSP22, MOAP1, UAP1L1, NFAT5, EXOSC8, SERPINB8, HSPA1L, H3C4, IFT81, ARTN, ANKRD42, FOXK2, CDKL3, S100A9, TIGD5, ROCK2,
HAAO, BIRC2, ZFPL1, PSMD5, SNTG1, ADAMTSL2, WWOX, SPINK5, SQOR, SUSD4, BAP1, RERE, CAPZA3, CTBP1, ZNF516, GZMM, CCDC102A, TNF, RAB4A, SYNGR2, CNPY1, MYL4, AHCTF1, CHRDL1, GGPS1
